Organism: Rattus norvegicus
Source: Enrichr library DrugMatrix
Set type: genes differentially expressed in rat or human cells and tissues after a compound
Resource: https://ntp.niehs.nih.gov/drugmatrix/

Up-regulated or higher (284):
Sod2 Mdh2 Cr1l Depp1 Prph Uso1 Vtn Spcs3 Adss2 Psmb3 Lsr Pah Cth Stmp1 Slc22a1 Ldhd Cyp2c11 Sar1b Hao2 Acaa2 Manf Serp1 Agxt2 Cela1 Erp29
Pdia4 Isca2 Adhfe1 Cpq Serpina3n Fabp7 Tm4sf4 Tmbim6 Cpt1a Sult1e1 Ddx1 Akr1c3 Abcb11 Slco1a1 Hsd3b7 Rraga Ubqln1 Sdf2l1 Rnf10 Sec22b LOC302085 Nrep Cfi Mrps11 Cpb2
Mgst1 Yipf1 Adora1 Aldh3a2 Fbxw5 Cd302 Mbl1 Dstn Cyb5a Ttn Gdi2 Pfkfb1 Cyp3a23-3a1 Vps29 Gnb1 Nr1h3 Igfbp3 Baat Sult1b1 Cyp2c22 Pnp Creld2 Crym Ssr3 P4hb
Stac3 Bmal1 Ppp1r3c Kansl1l Acta2 Tmem256 SULT1C1 Prkd3 Slc22a7 Mgat4b Hoga1 Ctsc Sigmar1 HSD3B Plg Hp Cops9 Copb2 Gc Cd14 Bcas2 Ugp2 Apoa1 Pmvk Acad8
Ywhah Vrk3 Khk Timm23 Dhtkd1 Itih3 Mtch2 Tuba1b Mat1a Prdx4 Tor1a Nr3c1 Sephs1 Bsg Dclre1a Fh Olr59 Ddc Xpo1 Akr1d1 Nedd4 Pgrmc1 Ndufa10l1 Timm13 Proc
Taldo1 Pck1 Rdh16 Timm21 Mrps16 Tacr1 Abhd14b Msrb1 Rbm8a Llph-ps1 C13h1orf115 Sult1a1 Tmem176a Fkbp11 Gnmt Atp5mc1 Nnt Shmt2 Tfrc Ugdh Tmem205 Hadh Srsf5 Slc25a33 Adra2b
Fahd2a Haao G6pc1 Dpyd Acp3 Tmt1a Cyp3a18 Psmb2 Lcat Gstt3 Tsku Mpc1 Ndufaf8 Ccs Ldha Csad Acadm Ssr2 Pkig Mrpl15 Akr1a1 Lypla1 Dnmt1 Akr7a3 Got2
Dio1 Bkgd Orm1 Gclc Kat2b Cox7b Cmbl Map2k5 Cycs Gldc Smim14 Uox Hsd17b12 Alb Enpp2 Mrps25 Bzw1 Sdc2 Pdia3 Prdx1 Psma2 Nit2 Mrpl16 Fasn Txnip
Psmc1 Fgb Cib2 Rarres2 Ces1c Rps20 Hikeshi Hprt1 Ccdc47 Serpind1 Mrpl17 Nedd8 Eif2s1 Spp2 Slc27a2 Sdhb Tat Mif Dcxr Psmb7 C17h6orf62-ps1 Mal2 A2m Aadac Sec11c
Selenop Lrp1 Cdo1 Tprg1l Fahd1 Fmo1 Mrpl41 Asic3 Myd88 Pold4 Kynu Npm1 Slc16a1 Gstm1 Otc Scp2 Gsta2 Psma1 Adi1 Serf2 Crem Tst Slc37a4 Pemt Tsc22d1
Tram1 Rpl6 Grhpr Slc10a1 Mcee Ubl4a Csrp1 Cyp2a2 Gamt Sparc Kdm5b Cldn3 Ephx1 Serpina3m Acadvl Glyatl2 Zfp354a Ldhal1 Ppp1cc Rdh10 Mrfap1 Ugt2b15 Ppa1 Tmed2 Ciao2a
Slc2a2 Lrp11 Insig2 Slc7a9 Acsl1 Rida Cxcl9 C4bpa Nipsnap1

Down-regulated or lower (316):
Abhd2, Abi1, Acaa1b, Acox2, Acsl4, Acss2, Adh1c, Adipor2, Adora3, Adtrp, Ahcy, Akap17a, Akr1c14, Alcam, Ang, Ankrd13c, Apcs, Apoa2, Apoa5, Apoc1, Apoe, Arhgef3, Arhgef7, As3mt, Asgr1,
Aspg, Atf3, Atg101, Atp2b1, Atp5f1a, Atp5mc2, Atp5pb, Atp6v1c1, Avpr1a, Azgp1, Bag3, Banf1, Bola1, Bri3, Btg2, C1qb, C1qc, C2, C3, C4bpb, C5l1, C9, Ca3, Calm2, Camk1,
Canx, Carhsp1, Cavin3, Ccdc80, Ccl6, Cd63, Cd74, Cdc50a, Cdip1, CES5, Chst10, Cideb, Clta, Cnot8, Comt, Cops4, Copz1, Cox5a, Cp, Cpa1, Crat, Crb3, Ctsf, Ctsl, Cul3,
Cxcl1, Cxcl12, Cxxc5, Cyp1a2, Cyp2c6, Cyp2e1, Cyp51, Ddhd1, Ddx24, Ddx6, Dgat2, Dpp4, Dpys, Dyrk2, Ebp, Eci3, Eef1b2, Eef2, Egfr, Ehd1, Ehhadh, Ei24, Emc3, Esd, F10,
F5, Faap24, Fabp1, Fads1, Fads2, Fbp1, Fcgrt, Fetub, Fmo5, Fos, Ftcd, Fth1, Fzd5, Galnt2, Gdf15, Gjb1, Gk, Glmp, Glod4, Glod5, Glul, Gne, Gnpnat1, Gsta3, Gusb,
Hacd2, Hmg20b, Hmga2, Hmgcs1, Hnrnpm, Hrg, Hsd17b2, Hsd17b6, Hspa8, Hspe1, Ibsp, Icam2, Id2, Ier2, Immt, Inhbe, Inpp5b, Irf2bpl, Itih4, Itpa, Jade1, Jpt2, Jun, Klf6, Klf9,
Laptm4b, Lhpp, Lipc, Lman1, Lrp6, Ltap1, Man1a1, Med1, Mgat3, Mlycd, Mmp2, Mpnd, Mrps12, Mrps35, Mrps5, Mrps7, Msl2, Msmo1, Mtarc2, Mtdh, Mtx2, Napa, Ndufa3, Ndufb10, Ndufs7,
Nfib, Nlgn2, Nme1, Nme2, Notch2, Npc2, Nr0b2, Nsdhl, Nsmaf, Ntmt1, Nupr1, Onecut1, Os9, Osbpl9, Osgin1, Pabir1, Pacc1, Papss2, Pcsk7, Pdcd6ip, Pecr, Pgam1, Pgap2, Pgap6, Pgcka1,
Pgrmc2, Phb2, Pigr, Pitpnb, Pklr, Plaat3, Plbd2, Plin3, Plk2, Plpbp, Plpp3, Polg2, Pon1, Pon2, Popdc2, Ppp3ca, Prlr, Prodh2, Psma5, Psmb10, Psmb4, Psmd2, Psme1, Psmg1, Pts,
Pxmp2, Pyroxd2, Rab5if, Rack1, Rbbp7, Rbis, Rbp1, Rdh7, Reep6, Retsat, RGD1561181, RGD1564906, RGD1565157, Rnase4, Rnaset2, Rnf103, Rnf130, Rpl10, Rpl10a, Rpl12, Rpl29, Rpl32, Rpl39, Rps15, Rps17,
Rps3a, Rps6, Rps8, Rrbp1, Rtcb, Sat2, Sc5d, Sec11a, Secisbp2l, Serpina10, Serpina11, Serpina3c, Serping1, Sert1, Sgta, Slc22a18, Slc25a20, Slc25a25, Slc25a30, Slc39a8, Slc40a1, Smad5, Smpd1, Snrnp25, Sod1,
Son, Srd5a1, Srrm2, Srsf11, Stard10, Stat3, Stt3b, Sult2a1, Sypl1, Tars1, Thnsl2, Timm10, Tmem11, Tmem135, Tpcn1, Tpt1, Tsen34, Txn1, Tyrobp, Ube2g2, Ubl3, UGT1A6, Unc5a, Unc93b1, Uqcrc2,
Uqcrh, Urah, Urod, Use1, Vdac3, Vegfa, Vkorc1, Wbp1l, Wbp2, Xylb, Zbtb7a, Zfand6, Zfhx4, Zfp36, Zfp36l1, Zfp513

Gene list: Acetaminophen-100 mg/kg in Corn Oil-Rat-Liver-3d
